Dibromochloromethane-325 mg/kg in CMC-Rat-Kidney-3d
Rattus norvegicus, Enrichr library DrugMatrix

Set type: genes differentially expressed in rat or human cells and tissues after a compound
Resource: https://ntp.niehs.nih.gov/drugmatrix/

Up-regulated or higher (312):
Aadat Abcb6 Abcc2 Abcc4 Acaa1b Acox1 Ahcy Akr1b15 Akr7a3 Alkbh3 Anp32e Anxa1 Apoe Arf4 Arfgap3 Arid2 Arl6ip5 Asns Atad3a Atp1b1 Atp5mc1 Atp5mc2 Atp6v0e2 B3GNT1 Babam2
Bckdk Bex3 Bola3 Bpnt1 Bzw1 C17h6orf62-ps1 C1h11orf58 C1qbp Canx Card19 Cbs Cd63 Cdc42 Cdh1 Cdk11bl1 Cdo1 Cldn3 Cldn7 Cmpk1 Copg1 Cpt1a Creg1 Cryab Cryz Cs
Csde1 Csrp1 Ctbp1 Cth Ctsc Ctsd Ctsl Cul3 Cxcl11 Cyb5a Cycs Cyp2e1 Cyp4a8 Dab2ip Dazap1 Dcn Dnajb9 Dot1l Dsp Dstn Dynll2 Echs1 Eci3 Eef1b2 Eef1g
Efr3a Eif3g Eif3h Eif4a1 Eif4e2 Eif4g2 Eif5 Emc10 Emc3 Epcam Ephx1 Eps8 Etf1 Etnk1 Fat1 Fbxw5 Fgl2 Fhl1 Fkbp11 Fkbp5 Folr1 Fth1 G3bp2 G6pc1 G6pd
Gamt Gars1 Gclm Gda Glyatl2 Golga7 Gpat4 Gpnmb Gpx2 Gspt1 Gsr Gsta2 Gstm1 Gstp1 Gstt3 Guk1 Hao2 Hbp1 Herpud1 Hmgn1 Hmox1 Hnrnpa1 Hprt1 Hspa5 Igfbp3
Itpa Jade1 Jup Kcna2 Klf9 Klk1b3 Kti12 Lamp1 Lamp2 Lamtor2 Lcn2 Ldha Ldhb Lgals3 Litaf LOC120102456 Lrpprc Lyplal1 Macrod1 Mat2b Mgp Mgst1 Micos10 Mif Minpp1
Mrpl15 Mrpl43 Mrps18b Mrps7 Myh9 Nap1l1 Nedd4l Nek6 Nifk Nipsnap1 Nlgn2 Nme2 Nop53 Npc2 Nploc4 Npm1 Nqo1 Nr0b2 Odc1 Osbpl9 Ostf1 Oxa1l Pabir1 Pacsin2 Pbld1
Pcbp1 Pck1 Pck2 Pdk2 Pfdn1 Pgk1 Pgrmc1 Phb2 Plat Plau Plekhb2 Plpbp Pnpla2 Ppp1cb Ppp2ca Ppp3r1 Prdx1 Psmc1 Psmd11 Psmd3 Psmd5 Psme3 Ptgds Ptpn11 Pttg1ip
Pxmp4 Rab5if Rack1 Rad23b Rbm3 Rbm39 Rdh16 Ren Rexo2 RGD1561181 RGD1564906 Rhoa Rmdn3 Rnf10 Rnf181 Rpl10 Rpl10a Rpl12 Rpl21 Rpl23 Rpl29 Rpl32 Rpl39 Rpl6 Rps10
Rps15 Rps17 Rps19 Rps20 Rps3a Rps5 Rps6 Rps8 Rpsa Rraga Rtcb S100a16 Sars1 Scd2 Sdcbp Sec23b Selenbp1 Selenop Serp1 Shmt2 Slc22a12 Slc25a10 Slc25a3 Slc27a2 Slc2a2
Slc31a1 Slc31a2 Slc37a4 Slc38a3 Slc3a2 Slc48a1 Slc4a4 Slc6a8 Smim14 Snx5 Spp1 Spsb1 Sptbn1 Srm Srxn1 Stard7 Stat3 Stmn1 Stradb Suclg1 Sult1a1 Taldo1 Timm13 Timm23 Tmbim6
Tmed10 Tmed2 Tmed9 Tmem147 Tmem205 Tmem248 Tmem252 Tmlhe Tnfrsf12a Tns1 Tomm22 Tor1aip1 Tprg1l Tpt1 Tram1 Tsen34 Tspan3 Tuba1b Tubb4b Txnip Ube2j2 Ugdh Ugp2 UGT1A6 Ugt2b7
Upb1 Use1 Uso1 Usp14 Usp5 Vmp1 Wars1 Wls Wsb2 Yars1 Ywhag Ywhah

Down-regulated or lower (288):
Abhd17c, Acaa2, Acadm, Acadvl, Acat1, Acsm2, Acss2, Acy1, Adi1, Adora3, Auh, Agxt2, Akr1a1, Alad, Alas2, Amfr, Ankib1, Ankrd13c, Anpep, Anxa5, Apcs, Arl2bp, Aspa, Atp1b3, Atp5f1a,
Atp5f1c, Atp5f1d, Atp5mc3, Atp5mf, Atp5po, Atp6v0b, Atp6v1a, Atrnl1, Bbs2, Bckdhb, Bkgd, Bmal1, Bnip3l, Bri3, Bsg, C18h18orf32, C5h1orf210, Ca2, Calm3, Calml4, Camk2n1, Cand1, Capn7, Cd74, Cdkn1c,
Cela1, Ces1c, Chordc1, Churc1, Cisd1, Clcnka, Cltrn, Cmbl, Cndp1, Cog2, Col6a3, Cotl1, Cox7b, Crtap, Crym, Cx3cl1, Cxcl10, Cxcl12, Cxxc5, Dao, Dapk1, Dcxr, Ddc, Defb1, Degs1,
Dgkg, Dio1, Dmgdh, Dnaaf9, Dnpep, Dock8, Dpp7, Dram2, Dus1l, Dusp7, Eef2, Egf, Ehd1, Enpep, Ephx2, Espn, Faap24, Fahd1, Fahd2a, Fam91a1, Fbln5, Fbp1, Fgf9, Fh, Flna,
Fmo1, Fn3k, Furin, Fxyd2, Gadd45a, Galnt11, Gatm, Glb1, Gpm6a, Gprc5c, Gpx3, Grem1, Grhpr, Gucy1b2, H1f0, Hadh, Hbs1l, Hmga2, Hmgb1, Hnmt, Hnrnpm, Hrg, Hsbp1, Hsd11b2, Hspa4,
Hspe1, Iah1, Ibsp, Id2, Igfbp5, Immt, Inpp5b, Irf2bpl, Irf7, Itm2c, Ivns1abp, Kank1, Kgd4, Kiaa1191, Kmo, Krt7, Lactb2, Lage3, Lgals3bp, LOC100910973, LOC103690178, LOC302085, Lrp2, Lrpap1, Lyz2,
Mal2, Manba, Map4k3, Marchf6, Marcks, Mdh1, Mdh2, Mgat3, Mpc1, Mpnd, Mpst, Mrfap1, Mrpl16, Mrpl28, Mrps5, Msmo1, Msrb1, Mtmr11, Mxd4, Nap1l4, Nat8f3, Ncbp1, Ndufa3, Ndufa5, Ndufb11,
Ndufv2, Nedd8, Nfib, Nid2, Nomo1, Nptxr, Nr1h4, Nr2f6, Nrep, Nt5e, Nudt16l1, Oplah, Osgin1, P4hb, Pah, Papss1, Park7, Pcca, Pcolce, Pklr, Plbd2, Pllp, Plod2, Pnrc1, Polr2f,
Popdc2, Ppp1r1a, Ppp1r1b, Ppp2r1b, Prdx2, Prkra, Prlr, Proc, Prodh2, Prph, Prss8, Prxl2b, Psat1, Psmb3, Psmd2, Psme1, Psph, Ptcd3, Pth2r, PTHR1, Pts, Pyroxd2, Rap1gap, Rbp1, RGD1565889,
Rida, Rnaset2, Rnpep, Rps11, RT1-Da, S100a4, Sat2, Scnm1, Scoc, Scp2, Scrn2, Sdhd, Serbp1, Shisa5, Slc22a1, Slc22a2, Slc25a30, Slc35b3, Slc3a1, Slc7a12, Slco1a1, Snn, Snw1, Sod1, Sostdc1,
Sparc, Spp2, St6galnac3, Stt3b, Sult1c2a, Sumo3, Tacr1, Tbc1d10a, Tceal9, Tcp1, Tff3, Tgm2, Tgoln2, Thada, Thap4, Tmem175, Tmem176a, Tmem223, Tmem51, Tmpo, Tnfsf13, Tpcn1, Trim35, Tsku, Tspan8,
Tst, Txn1, Tyrobp, Uap1l1, Umod, Uqcrc2, Uqcrh, Urod, Vdac3, Washc3, Xylb, Ypel3, Zfand6
